# Immethridine

Organism: Homo sapiens
Source: Enrichr library LINCS L1000 Chem Pert Consensus Sigs
Set type: genes differentially expressed after treatment with a drug or compound
Resource: https://maayanlab.cloud/sigcom-lincs/#/Download

Up-regulated or higher (248):
CDC45, PLAC8, MNDA, ATP9A, CEACAM6, RAB23, PLCB4, FBP1, NCAPH, MCM10, ALCAM, HMGCS2, POU2AF1, NAT2, CCN2, KCTD14, DNAJB6, COL14A1, AKR1C3, COL4A3, CCL19, PAK1, FABP1, RUFY3, C7,
NME4, CEACAM5, IGF1, UCP2, TMPO, REG1A, AGR2, GINS2, ADH1B, ASCL1, SOX11, TNFRSF11B, S100A6, PAH, LCMT2, CSRP1, C4BPB, NKX2-1, NFIB, SPINK4, CDH1, ATF5, DPYSL2, IGFBP5, HNMT,
SERPINF1, MNAT1, SORD, MSH6, POP7, TJP2, RIMS3, LAP3, CST3, CMTM6, GCA, CDC42EP3, DNAJC9, MECOM, GPX2, PCP4, AOPEP, LIMCH1, RANBP6, LTBP2, ADCY9, CIAPIN1, IFI30, TFF3, CCR1,
TRIM8, AOX1, HCK, C4BPA, DNA2, IRS1, PTPRD, TNS3, PYROXD1, GALNT6, CD302, PDSS1, ACD, TFF1, CLEC4A, LSM6, TSHR, SORL1, ID1, LIG1, TMEM243, GAREM1, TG, DUOX2, TRIM22,
MTTP, CDS1, UGCG, TSC22D2, TGM2, SMAD7, SERPINB5, AMOTL2, ESR1, NFATC3, DTL, IFI44, TK1, MARCKS, TENT5A, RNF128, FGL2, BAZ1A, ZCCHC2, TFRC, BASP1, TRIP13, TNFRSF21, SCAND1, TMT1A,
ANXA3, IRF8, EPHB2, PBK, LBP, LY86, IGSF6, IL33, MT1H, FIS1, SAMD4A, BLNK, EXOSC4, SOCS1, CYP4B1, TYROBP, FANCI, PSCA, PID1, ANOS1, FILIP1L, TMPRSS4, CFI, ITIH3, PVALB,
MT1F, TSPAN1, GPA33, LIPG, CCR2, ADH1C, EIF5B, CDCA4, CEP170, HSD17B6, DLC1, KCTD12, CD93, ACOT9, HBB, FMO3, SPOCK1, THAP12, TXNDC9, CCN1, MTHFD1, TCN1, ZFPM2, REG3A, TUBB6,
SYNE2, CDC25A, NUP85, CTSE, MXRA5, MT1E, TCF4, WDR7, TPO, FASTKD5, HSPH1, FLRT3, HOXC6, CYP2E1, FHL1, TGFBI, LYZ, NR2F2, ALOX5, PALLD, HLA-DPA1, CUX1, CTSZ, EPS8, SLC6A14,
SKP2, NT5DC2, RETREG1, IPCEF1, MS4A6A, CTSH, EPB41L4B, CDC25B, GPRC5A, FEN1, SPINK1, JCHAIN, UBQLN2, HYAL1, FABP6, PEBP1, SLCO1B3, GALNT3, APMAP, PXMP2, ALDOB, ABHD2, PTPRN2, MX1, CXCL9,
DIO1, SDC2, CLC, SIVA1, CSTF2T, CCNE2, CENPX, STARD7, CIAO3, FAM13A, MMP12, ACKR3, DTX4, CKLF, MSLN, PTGER4, GBP1, KRT7, KIF20A, SFTPB, SHLD2, OLFM4, MRPL58

Down-regulated or lower (246):
ABCG2 ABHD4 ACADVL ACLY AKAP8L ANGPT2 ANO3 APOBEC3B APOD AQP3 ARPP19 ATF4 ATP11B ATP2B4 BBX BEX4 BPGM BPHL BRD4 BSG BTG1 CA12 CALML3 CALML5 CAMK2N1
CASP7 CBS CCNG2 CDK19 CELSR1 CGA CHI3L2 CHST11 CLEC3B CLU CNOT4 COCH COG7 COL3A1 COL4A5 COL6A1 COL6A2 COL9A2 COL9A3 COLEC12 COMMD10 COXFA4L2 CPM CRABP2 CRCT1
CTSL DAPK1 DAZAP2 DCT DCTD DDIT3 DDIT4 DLD DLK1 DPP4 DSP DUSP1 EFNA1 EIF2S3 EIF3H EIF5A FABP5 FAM234B FASN FBN2 FCMR FEM1C FKBP11 FN1 FNBP1
FOXC1 FST FTH1 GABRP GAL GH1 GJA1 GPM6B GPR88 GRB7 GREB1 GSTA4 GUCY1A1 GULP1 GYPC HERPUD1 HEY1 HILPDA HLA-B HLA-C HLA-F HLA-G HMOX1 HNRNPL HOXB13
HS2ST1 IFI6 IGF2BP3 IGHMBP2 IGSF3 IL6ST INSIG1 IPO13 ITM2A ITPKB KIAA0753 KLHL21 KLK5 KLK8 KLRK1 KRT14 KRT17 KRT23 KRT5 LAPTM4B LPIN1 LPL LTBP3 LTF LYPLA1
MAOB MB MBP MCOLN1 MDK MEIS2 MFAP2 MIA MLC1 MN1 MOCS2 MOXD1 MSX1 MTA1 MXI1 MYBPC1 MYO6 NAMPT NDRG1 NEU1 NOTCH2NLA NPAS2 NPC1 NPIPB3 NPY
NR2F6 NVL OGT P2RX4 PACSIN2 PDE4B PDE4D PDZK1IP1 PENK PERP PHACTR1 PIEZO2 PIP PKP1 PLP1 PMEL PMP22 PNRC1 PPP1R15A PRAME PRDX6 PRKD1 PRSS21 PSMB8 PTHLH
PTP4A1 PTP4A3 PUF60 RABGAP1 RBM38 REEP1 REEP5 RELB RHOH RIPK4 RMND5A RRAGD RRAS2 S100A7 S100B SAT1 SCG2 SCRN1 SCUBE2 SDCBP SELE SERPINB2 SERPINE2 SERPINI1 SH3TC1
SLC16A1 SLC16A6 SLC3A2 SLC6A8 SLC7A5 SLPI SOD2 SORBS3 SOX10 SPRR2B SPRY1 SQSTM1 SREBF1 SRPX SST STK10 STXBP2 SYNM TAC1 TES TFAP2C TGFB1 THBS2 TIMM22 TMEM158
TNFAIP3 TNFAIP6 TNFSF4 TP63 TSC22D1 TSC22D3 TUBB2B TXNIP UBB VIM VTCN1 WASF1 WDR91 WNT5B WSB1 WT1 YBX3 YPEL5 ZNF264 ZNF586 ZNF91
